CPC006 SKMEL1 6H-piplartine-10.0
Homo sapiens, Enrichr library LINCS L1000 Chem Pert

Set type: genes differentially expressed after treatment with a drug or compound
Resource: https://clue.io/

Up-regulated or higher (86):
- MEAK7 (MTOR associated protein MEAK7)
- STAMBP (STAM binding protein)
- APEH (acylaminoacyl-peptide hydrolase)
- KIAA0319 (KIAA0319)
- BBX (BBX high mobility group box domain containing)
- ALDH3A2 (aldehyde dehydrogenase 3 family member A2)
- UBE3B (ubiquitin protein ligase E3B)
- MMP1 (matrix metallopeptidase 1)
- PPP1R14B (protein phosphatase 1 regulatory inhibitor subunit 14B)
- MAIP1 (matrix AAA peptidase interacting protein 1)
- RPA1 (replication protein A1)
- ITGB5 (integrin subunit beta 5)
- NRG1 (neuregulin 1)
- FAH (fumarylacetoacetate hydrolase)
- CNOT8 (CCR4-NOT transcription complex subunit 8)
- DSG2 (desmoglein 2)
- WASHC4 (WASH complex subunit 4)
- CENPC (centromere protein C)
- AVEN (apoptosis and caspase activation inhibitor)
- HERC6 (HECT and RLD domain containing E3 ubiquitin protein ligase family member 6)
- UTP14A (UTP14A small subunit processome component)
- DICER1 (dicer 1, ribonuclease III)
- ARHGAP25 (Rho GTPase activating protein 25)
- IGFBP2 (insulin like growth factor binding protein 2)
- INVS (inversin)
- PEG3 (paternally expressed 3)
- KNL1 (kinetochore scaffold 1)
- MNAT1 (MNAT1 component of CDK activating kinase)
- COL11A2 (collagen type XI alpha 2 chain)
- SERPINB13 (serpin family B member 13)
- ANK1 (ankyrin 1)
- EML3 (EMAP like 3)
- E2F4 (E2F transcription factor 4)
- POLD4 (DNA polymerase delta 4, accessory subunit)
- PHGDH (phosphoglycerate dehydrogenase)
- HSP90B1 (heat shock protein 90 beta family member 1)
- NFIB (nuclear factor I B)
- NREP (neuronal regeneration related protein)
- NPEPL1 (aminopeptidase like 1)
- CORO1A (coronin 1A)
- ASRGL1 (asparaginase and isoaspartyl peptidase 1)
- ABHD2 (abhydrolase domain containing 2, acylglycerol lipase)
- ADH5 (alcohol dehydrogenase 5 (class III), chi polypeptide)
- IFNA2 (interferon alpha 2)
- BCLAF1 (BCL2 associated transcription factor 1)
- HSPH1 (heat shock protein family H (Hsp110) member 1)
- RGS5 (regulator of G protein signaling 5)
- AQP1 (aquaporin 1 (Colton blood group))
- HUNK (hormonally up-regulated Neu-associated kinase)
- IGFBP1 (insulin like growth factor binding protein 1)
- VIPAS39 (VPS33B interacting protein, apical-basolateral polarity regulator, spe-39 homolog)
- CIAO3 (cytosolic iron-sulfur assembly component 3)
- PDIA6 (protein disulfide isomerase family A member 6)
- RNF34 (ring finger protein 34)
- NABP2 (nucleic acid binding protein 2)
- TIMCC (TIM double twin CX3C motif chaperone)
- ALDH3A1 (aldehyde dehydrogenase 3 family member A1)
- PTK2B (protein tyrosine kinase 2 beta)
- REEP4 (receptor accessory protein 4)
- TAF4 (TATA-box binding protein associated factor 4)
- ZNF586 (zinc finger protein 586)
- KDM4C (lysine demethylase 4C)
- MPP3 (MAGUK p55 scaffold protein 3)
- ABCA5 (ATP binding cassette subfamily A member 5)
- OR10H2 (olfactory receptor family 10 subfamily H member 2)
- AURKA (aurora kinase A)
- ADAMTS8 (ADAM metallopeptidase with thrombospondin type 1 motif 8)
- CNTN1 (contactin 1)
- SRSF11 (serine and arginine rich splicing factor 11)
- EDEM3 (ER degradation enhancing alpha-mannosidase like protein 3)
- FAM135A (family with sequence similarity 135 member A)
- CHD8 (chromodomain helicase DNA binding protein 8)
- CNOT3 (CCR4-NOT transcription complex subunit 3)
- RREB1 (ras responsive element binding protein 1)
- RETREG2 (reticulophagy regulator family member 2)
- APOE (apolipoprotein E)
- RASA1 (RAS p21 protein activator 1)
- BSPRY (B-box and SPRY domain containing)
- IFI44L (interferon induced protein 44 like)
- C5 (complement C5)
- PKLR (pyruvate kinase L/R)
- ATG13 (autophagy related 13)
- BATF (basic leucine zipper ATF-like transcription factor)
- YJU2 (YJU2 splicing factor homolog)
- NQO2 (N-ribosyldihydronicotinamide:quinone dehydrogenase 2)
- RBM15B (RNA binding motif protein 15B)

Down-regulated or lower (49):
AAK1, ABCB6, ADI1, AGPAT1, ARHGEF6, BAD, BMP15, BNIP3L, CAPN6, CAPN9, CCDC177, CCN2, CD209, CD4, CHRNA5, CLDN7, CLEC1B, CLTB, CYP4A11, DCAF8, DHX9, DR1, ESD, FGA, GNL3L,
GPAA1, GPC4, H2BC8, HTATSF1, HTR3A, ITCH, KDELR2, KEAP1, OR10J1, PFKL, PIK3CA, PLEKHH3, PRODH, PVR, PYY, RECK, SPAG7, TALDO1, TANC2, TGM1, USP14, USP6NL, ZNF821, ZNF83
